Down-regulated Proteins In Cerebrospinal Fluid Of 5 Wk R6/2 Mice PXD004973
Homo sapiens, Enrichr library HDSigDB Human 2021

Set type: gene signatures collected for Huntington's disease research
Resource: https://www.hdinhd.org/

Genes (51):
NIPSNAP1, SV2A, ADH5, UQCRB, EIF1B, MPI, EIF4A2, RHOG, EIF1, CAMK2B, VPS35, SPTAN1, UGP2, PITPNB, ACLY, UQCRQ, MDH2, ACOT1, PFDN2, HSP90AA4P, TST, HSP90AB3P, ACOT6, GGACT, NDUFS8,
THOP1, BLVRA, ACP1, ALDH1L2, ACOT4, RBBP9, PPP5C, POLR2A, PLS3, ALDH1L1, HARS2, HSP90AA1, ACOT2, MYOC, SNTA1, HARS1, EIF4B, ECI1, SND1, CAPN2, HCRT, HSP90AB1, PITPNA, PLS1, PKM,
PHGDH
